LJP006 HME1 3H-PF-562271-0.37
Homo sapiens, Enrichr library LINCS L1000 Chem Pert

Set type: genes differentially expressed after treatment with a drug or compound
Resource: https://clue.io/

Up-regulated or higher (66):
A2M, ABAT, ADAMTS1, ANO1, ARG2, ATF3, BHLHE40, BLNK, CCN2, CD40, CD52, CFI, CHI3L1, CLDN10, CPM, CYP4B1, DUSP4, DUSP6, EGR1, EGR3, FASTKD5, FUCA1, G0S2, GABRP, GDF15,
GSTT1, H2AZ2, HLA-DQA1, HSBP1, IGFBP2, IGHM, IL6ST, LAPTM5, LYZ, MAFB, MAOB, MDK, METRN, MSLN, NFIL3, NMU, NPTX2, NRIP1, PECAM1, PFKM, PNKP, POLE2, PRKAR2B, PTPRC, RBP1,
RGCC, RNASE1, SELENBP1, SERPINA1, SERPINA3, SNX10, SOX9, SPON1, STIMATE, TIPARP, TPR, TRIB1, TRIM2, TSC22D3, UGCG, VCAN

Down-regulated or lower (52):
ADCY2, AGR2, AGTR1, AMIGO2, ASPH, AURKB, CADM1, CASP7, CCND1, CCNF, CD24, CEMIP, CHGB, CMAHP, COL5A1, CSE1L, CST7, CXCL12, CXCL13, DARS1, DKK1, EHD1, FBN2, FNDC3B, FZD7,
GBP1, GOLGA8A, ICAM1, JADE2, KCNMA1, KRT7, NPR3, NRG1, NUP62, PAPSS2, PDZRN3, PFKP, PIP, PLCB4, POPDC3, SCGB2A2, SEMA3C, SPART, SULF1, TGFB2, THBS1, TKTL1, TLR4, TNS3, TRIM29,
TYRP1, UGDH
